# CPC013 A549 24H-st001903-10.0

Organism: Homo sapiens
Source: Enrichr library LINCS L1000 Chem Pert
Set type: genes differentially expressed after treatment with a drug or compound
Resource: https://clue.io/

Up-regulated or higher (42):
- MT1G (metallothionein 1G)
- HLF (HLF transcription factor, PAR bZIP family member)
- PBX1 (PBX homeobox 1)
- NIPSNAP1 (nipsnap homolog 1)
- FAM153A (family with sequence similarity 153 member A)
- HMOX1 (heme oxygenase 1)
- APOE (apolipoprotein E)
- MTMR7 (myotubularin related protein 7)
- DIMT1 (DIM1 rRNA methyltransferase and ribosome maturation factor)
- PMEPA1 (prostate transmembrane protein, androgen induced 1)
- P4HA2 (prolyl 4-hydroxylase subunit alpha 2)
- HLTF (helicase like transcription factor)
- NBR1 (NBR1 autophagy cargo receptor)
- NCR3 (natural cytotoxicity triggering receptor 3)
- PPP2R5D (protein phosphatase 2 regulatory subunit B'delta)
- CCHCR1 (coiled-coil alpha-helical rod protein 1)
- CEP76 (centrosomal protein 76)
- CYLD (CYLD lysine 63 deubiquitinase)
- DPT (dermatopontin)
- SH3BP5 (SH3 domain binding protein 5)
- ABCA5 (ATP binding cassette subfamily A member 5)
- DTWD1 (DTW motif tRNA-uridine aminocarboxypropyltransferase 1)
- EI24 (EI24 autophagy associated transmembrane protein)
- NTRK2 (neurotrophic receptor tyrosine kinase 2)
- HEBP1 (heme binding protein 1)
- FAM149B1 (family with sequence similarity 149 member B1)
- MEIS3P1 (Meis homeobox 3 pseudogene 1)
- CREB3L1 (cAMP responsive element binding protein 3 like 1)
- HSPA13 (heat shock protein family A (Hsp70) member 13)
- COPZ1 (coat protein complex I subunit zeta 1)
- MAP2K2 (mitogen-activated protein kinase kinase 2)
- SYNRG (synergin gamma)
- AP1M2 (adaptor related protein complex 1 subunit mu 2)
- ATG9A (autophagy related 9A)
- ATP2A3 (ATPase sarcoplasmic/endoplasmic reticulum Ca2+ transporting 3)
- RPP38 (ribonuclease P/MRP subunit p38)
- GULP1 (GULP PTB domain containing engulfment adaptor 1)
- IL21R (interleukin 21 receptor)
- ABCA6 (ATP binding cassette subfamily A member 6)
- CAV2 (caveolin 2)
- CTRB2 (chymotrypsinogen B2)
- ATRAID (all-trans retinoic acid induced differentiation factor)

Down-regulated or lower (43):
ASAH1, AMD1, PPP2R5A, CES3, MTCL1, ATF4, CDC16, NPHS2, CD58, PLEKHH3, FMO2, GM2A, FOLH1, NOP14-AS1, LAGE3, CCDC91, GUCY1A2, DUSP3, MYL9, ZNF813, LSR, ACTB, RECK, PGGHG, ANKRD36BP2,
BCL6, CDKN1A, GABPB1, MBNL2, CDS2, EIF4EBP1, FAXDC2, ITIH3, WASF3, EPS8, CNOT8, ATP6V1D, SNHG20, UBE3C, CNOT3, SLC35F2, CLNS1A, ATP2A3
